suprofen-4005
Homo sapiens, Harmonizome dataset CMAP Signatures of Differentially Expressed Genes for Small Molecules

Set type: small molecule perturbation
Association: gene-small molecule associations by differential expression of gene following small molecule perturbation
Measurement: gene expression by microarray

Increased expression (98):
- A1CF (APOBEC1 complementation factor)
- AAGAB (alpha and gamma adaptin binding protein)
- ACSM3 (acyl-CoA synthetase medium chain family member 3)
- AGAP2 (ArfGAP with GTPase domain, ankyrin repeat and PH domain 2)
- ALDOB (aldolase, fructose-bisphosphate B)
- ASIC2 (acid sensing ion channel subunit 2)
- BEND5 (BEN domain containing 5)
- C8A (complement C8 alpha chain)
- CA3 (carbonic anhydrase 3)
- CACFD1 (calcium channel flower domain containing 1)
- CALY (calcyon neuron specific vesicular protein)
- CASP8 (caspase 8)
- CCDC30 (coiled-coil domain containing 30)
- CD226 (CD226 molecule)
- CD4 (CD4 molecule)
- CDC14B (cell division cycle 14B)
- CDK13 (cyclin dependent kinase 13)
- CDK20 (cyclin dependent kinase 20)
- CES3 (carboxylesterase 3)
- CFAP410 (cilia and flagella associated protein 410)
- COBL (cordon-bleu WH2 repeat protein)
- COMMD4 (COMM domain containing 4)
- CSF1R (colony stimulating factor 1 receptor)
- CSN3 (casein kappa)
- CYP2C9 (cytochrome P450 family 2 subfamily C member 9)
- DBP (D-box binding PAR bZIP transcription factor)
- DOCK10 (dedicator of cytokinesis 10)
- DPY19L1P1 (DPY19L1 pseudogene 1)
- EGR1 (early growth response 1)
- ELOVL2 (ELOVL fatty acid elongase 2)
- ENPP2 (ectonucleotide pyrophosphatase/phosphodiesterase 2)
- FCER1G (Fc epsilon receptor Ig)
- FGFR1 (fibroblast growth factor receptor 1)
- FOXF1 (forkhead box F1)
- GAL3ST4 (galactose-3-O-sulfotransferase 4)
- GATM (glycine amidinotransferase)
- GUCY2F (guanylate cyclase 2F, retinal)
- H4C4 (H4 clustered histone 4)
- HEMK1 (HemK methyltransferase 1, mitochondrial release factors N(5)-glutamine)
- HIPK3 (homeodomain interacting protein kinase 3)
- HTR3B (5-hydroxytryptamine receptor 3B)
- IFT70A (intraflagellar transport 70A)
- IGHG1 (immunoglobulin heavy constant gamma 1 (G1m marker))
- IL12A (interleukin 12A)
- IL1RN (interleukin 1 receptor antagonist)
- IL22 (interleukin 22)
- INPP4A (inositol polyphosphate-4-phosphatase type I A)
- KCNF1 (potassium voltage-gated channel modifier subfamily F member 1)
- KCNJ5 (potassium inwardly rectifying channel subfamily J member 5)
- KRT9 (keratin 9)
- LAT2 (linker for activation of T cells family member 2)
- LEFTY2 (left-right determination factor 2)
- LIPG (lipase G, endothelial type)
- LLPH (LLP homolog, long-term synaptic facilitation factor)
- MAP2K5 (mitogen-activated protein kinase kinase 5)
- MARS1 (methionyl-tRNA synthetase 1)
- MATN1 (matrilin 1)
- MIR9-1HG (MIR9-1 host gene)
- NDUFB7 (NADH:ubiquinone oxidoreductase subunit B7)
- OAZ3 (ornithine decarboxylase antizyme 3)
- OGA (O-GlcNAcase)
- OLFML2B (olfactomedin like 2B)
- OSBPL10 (oxysterol binding protein like 10)
- PATZ1 (POZ/BTB and AT hook containing zinc finger 1)
- PDE2A (phosphodiesterase 2A)
- PDPR (pyruvate dehydrogenase phosphatase regulatory subunit)
- PKD1 (polycystin 1, transient receptor potential channel interacting)
- PLPBP (pyridoxal phosphate binding protein)
- PLXDC1 (plexin domain containing 1)
- PRKCE (protein kinase C epsilon)
- PSD4 (pleckstrin and Sec7 domain containing 4)
- PTPN21 (protein tyrosine phosphatase non-receptor type 21)
- RABGAP1 (RAB GTPase activating protein 1)
- RFX2 (regulatory factor X2)
- SEC14L5 (SEC14 like lipid binding 5)
- SIGLEC6 (sialic acid binding Ig like lectin 6)
- SKAP1 (src kinase associated phosphoprotein 1)
- SP110 (SP110 nuclear body protein)
- SPOCK3 (SPARC (osteonectin), cwcv and kazal like domains proteoglycan 3)
- STK24 (serine/threonine kinase 24)
- SVEP1 (sushi, von Willebrand factor type A, EGF and pentraxin domain containing 1)
- TAC3 (tachykinin precursor 3)
- TBXA2R (thromboxane A2 receptor)
- TFCP2L1 (transcription factor CP2 like 1)
- THRB (thyroid hormone receptor beta)
- TNFRSF11B (TNF receptor superfamily member 11b)
- TNFRSF9 (TNF receptor superfamily member 9)
- TNFSF10 (TNF superfamily member 10)
- TUBA3C (tubulin alpha 3c)
- TUT4 (terminal uridylyl transferase 4)
- VGF (VGF nerve growth factor inducible)
- WNK1 (WNK lysine deficient protein kinase 1)
- XYLB (xylulokinase)
- ZFPL1 (zinc finger protein like 1)
- ZMIZ2 (zinc finger MIZ-type containing 2)
- ZNF500 (zinc finger protein 500)
- ZNF573 (zinc finger protein 573)
- ZZEF1 (zinc finger ZZ-type and EF-hand domain containing 1)

Decreased expression (96):
ABCA3, ADGRF1, AGMAT, ALOX15B, ANXA10, APOC4, ARMCX4, AXIN1, B9D2, C1QTNF1, C1R, C5, CBX8, CCDC198, CNR2, CNTLN, COL9A3, CREB5, DCAF13, DDN, DGCR11, DLL3, DNAH17, EPN1, EXOC6B,
FOXC1, FSTL3, GJA9, GNA14, GTF2A1, GUCY1B2, H2AC14, H3C2, HIVEP3, HSD17B8, HSPA1L, HSPB6, IGLL1, IPO8, IQSEC2, ITGAL, KIRREL1, LIME1, LINC00260, LOC202181, MACF1, MAST3, MBL1P, MN1, MNMIP1,
MOB3B, MPST, MTSS2, MXD3, NAG18, OPLAH, OR2F1, OR7E156P, PALMD, PCYT2, PIM2, PLBD1, PLCB3, PLEKHF1, POLL, POMT2, PRPH, PRSS53, QSER1, RFPL1S, RGCC, RHOBTB2, RIN1, RPRM, RSPH14,
SAMD9, SCUBE3, SELL, SEMA4D, SLAMF7, SLC25A10, SLC6A9, SLC9A2, SMARCD3, SSTR4, SUGCT, TMEM8B, TSNAXIP1, UAP1L1, YJU2, ZCWPW1, ZFHX3, ZFP30, ZNF268, ZNF510, ZNF667
